Organism: Homo sapiens
Source: Harmonizome dataset Carcinogenome Chemical Perturbation Carcinogenicity Signatures
Set type: small molecule perturbation
Association: gene-small molecule perturbation associations by differential expression of gene following small molecule perturbation
Measurement: gene expression by L1000 assay

Increased expression (34):
ST3GAL5, TXNRD1, WIF1, HBA1, LAGE3, HMOX1, RELB, SH3BP5, ABCB6, NR1H3, AGR2, SPAG4, BANK1, FGFR4, EVL, CASD1, ALOX15B, DHRS2, CHST2, CLDN8, CNN2, MREG, TRAT1, CCNE1, IDH1,
ACAA1, GCLC, SIRT3, TMEM41B, MTA1, SLC4A4, FBXL12, SQSTM1, OLFML2B

Decreased expression (25):
CDC25B, SCYL3, ACOT9, DYNLT3, CASC3, DHRS7, BID, KIF14, UBE3C, TXNDC9, KIF20A, MSL1, MSN, CREG1, MS4A6A, SLC5A6, PGAM4, MED24, SAMHD1, CFP, OGDH, MTA2, RIC8B, WIPF2, TRIOBP

Gene list: CRCGN015_MCF10A.WT.HP_24H:C09
15-delta-prostaglandin-j2 0.22 um perturbation at 24 h in MCF10A.WT.HP (Carcinogenome)
